Hepatocellular carcinoma DOID-684 human GSE10393 sample 493
Homo sapiens, Enrichr library Disease Perturbations from GEO

Study: GSE10393
Set type: genes differentially expressed in disease samples or models against controls
Resource: http://www.ncbi.nlm.nih.gov/geo/

Up-regulated or higher (302):
SOD1, EIF3L, RPL13AP6, RACK1, HGD, EIF4EBP1, PSMB7, ABHD10, SKP2, RPS18, RPS24, SNX5, PDCD10, NDUFA2, PGM3, RPL7A, ACTR10, COX6A1, OXA1L, FDPS, FKBP11, SHLD2, EHBP1, TOMM7, AKR1A1,
TMEM126B, ALDH1A1, PDHA1, NUPR1, XIST, RPS20, TMEM135, NACA, MSMO1, OAT, RPL31P18, FABP1, MRPL35, FDFT1, S100P, YARS1, RPS6, CEBPG, RMDN1, UQCRC2, ORM1, RPS17, RPL10A, ATRAID, RPL14,
COX7B, IDI1, PFDN5, EIF2S2, RPS11, NR1H4, IFT20, NDUFC1, CARS1, METTL5, LYRM1, FKBP3, ATP5F1C, PPA1, RPL34P27, RPS27, DERA, RPL3P7, CCNB1IP1, ORM2, PPT1, ADH5, COPB1, RPS27A, RPLP0,
LBR, IARS2, PROS1, RPL23A, COPS4, RPN2, PFN2, COX6C, PSAT1, SARS1, RPL21P119, RPS5P8, DYNC1I2, ANXA1, MORF4L2, EBP, POLR2G, RPL30, PARK7, EPRS1, CISD1, A1CF, ATP6V1E1, RPL4, RPS9,
ASAH1, TTK, RPL14P1, VSNL1, RPA3, FGG, MCM6, TSPAN8, NTS, EMC2, PJA2, RPL32, RPL27AP6, GTF2H5, EIF4B, RFC4, RPL17, NUP37, ACP1, BNIP3L, TARS1, HNRNPC, GGPS1, RPL15, C5,
ARFGAP3, MCTS1, EEF1B2, DCTN6, TOMM20, RPS14P3, COX6B1, GHITM, AMZ2, INSIG1, MTIF2, ANXA2, RPL19, DENND10, NDUFS4, SCP2, NUCB2, ANP32E, CMTM6, TAX1BP1, ATP5PO, CCNG1, PRPF40A, RSRC2, RPLP1,
PARP2, UQCRB, HIF1A, KNG1, SLC49A3, SC5D, ATP5MG, CD46, BTF3, SCFD1, UBL5, NPC2, RPS19, ATF4, UQCR10, SNRPD2, COPZ1, VDAC2, DYNLT1, RPL3, RPL13A, MPC1, PSMA1, RPS13, ABCD3,
TSC22D1, TTR, CMC2, RPL35A, NDUFA1, RPL36A, ZNF91, COMMD8, TSPAN13, GSTM3, HAX1, UBE2V2, HAT1, MRPL42, RSL24D1, SF3B1, EXOSC8, RPS25, PIGP, RPL22, AP5M1, GLO1, NDUFA7, ERP29, GNPAT,
RPS10, MLH1, RPSA2, ZNF638, RPL27, RPL12, SAR1B, HLTF, BET1, MRPL22, IARS1, UGP2, ARCN1, SAT1, NUSAP1, MRPL13, RPL29, CSTA, ATP5MJ, GOLM1, FAU, KDELR3, LIPA, MBNL3, SS18L2,
EFEMP1, NME1-NME2, IDH1, PRDX3, MTUS1, GABARAPL2, PRDX4, MRPS28, IMPDH2, CDK7, GPD1L, MAPK6, ESD, PNRC2, ADAM9, ATP5PD, FXR1, ACAT2, MTHFD2, ITGB3BP, RPS21, GSTA4, EPS8, EIF4A2, ASNS,
LOC728672, ZNF146, NARS1, RPL11, ECI2, HMGCR, APEX1, RPLP0P6, SELENOP, IGBP1, MDH1, TRIM69, LOC732160, PSMG2, EIF3D, LOC642236, CETN3, EEF1G, PSMB6, ARL1, RPS29, HMGCS1, NIPSNAP1, ANGPTL3, SLC7A7,
RPL5, YPEL5, DAP3, PSME2, TCEAL9, SERF2, EIF3E, PAAF1, MRPL48, DLD, YBX1, TMEM106B, RPS7, PSMA5, TPM4, ACOT13, GARS1, COX7C, ATP5ME, EIF3H, RPL13, CETN2, DDX50, GLRX, CRYZ,
LTA4H, ATP5IF1

Down-regulated or lower (298):
A2M, ACTB, ACTG1, ADRM1, AFP, AGT, AHCY, ALB, ALDOA, ALG5, AMBP, AP2S1, APOA1, APOC2, APOE, ARF1, ARL6IP1, ATP1B3, ATP5F1A, ATP5F1B, ATP6V0B, ATXN10, AUP1, BAMBI, BCAP31,
BRMS1, C1QBP, CALM2, CAPNS1, CARHSP1, CCDC86, CCL20, CCNB1, CCT2, CCT6A, CD63, CDC20, CDIPT, CDK2AP1, CDK4, CFHR1, CFI, CFL1, CLP1, CLTA, CLU, COCH, CPB2, CSNK2B, CSTB,
CTSH, CXCL1, CXCL8, CYBA, CYCS, DCTPP1, DDX39A, DDX47, DDX5, DHCR24, DHCR7, DHX15, DKK1, DNAJA1, DNAJB9, DPP3, DUSP4, DYNLL1, DYNLRB1, ECHS1, EDF1, EEF1A1, EEF2, EGLN1, EIF1AXP1,
EIF3CL, EIF4A1, EIF6, ENAH, ENO1, ENY2, EPCAM, FEN1, FGB, FGL1, FLRT3, FN1, FTH1, FTL, GABARAP, GAPDH, GC, GINS1, GJA1, GLUD1, GNG5, GOT1, GPX2, GTPBP8, H2AZ1,
H2BC12, H3-3B, H3P16, H3P6, H4C3, HABP2, HDAC1, HEBP1, HMGB1, HMGN2, HMGN3, HNRNPA1, HNRNPA1P50, HNRNPAB, HNRNPK, HPX, HSP90AA1, HSPA5, HSPA8, HSPD1, HSPE1, HSPH1, ID1, ID3, IGF2,
IMP3, IRAK1, ITGAE, ITIH2, JPT1, JUND, KCMF1, KPNA2, KRT18, KRT19, KRT8, LAPTM4A, LASP1, LDHA, LOC643576, LOC652826, LOC653888, LOC728900, LOC729030, LRRC59, LYZ, MAD2L1, MAOB, MARCKSL1, MCM7,
MEIS3, MICAL2, MKKS, MKNK2, MMD, MTCH1, MTCH2, MYL6, NDUFB11, NDUFB4, NDUFS3, NDUFS5, NFKBIA, NHERF1, NME1, NOP56, NOSIP, NPM1, NPPB, NUP43, NUTF2, OAZ1, ODC1, PAFAH1B3, PDLIM1,
PEBP1, PFN1, PIMREG, PLIN2, PLIN3, POLR2E, PON2, PPP1CA, PRDX2, PRMT1, PRMT5, PRPF19, PRSS23, PSAP, PSMA3, PSMA7, PSMB5, PSMC3, PSMC5, PSMC6, PSMD14, PSMD2, PSME1, PTBP1, PTGES3,
PTMA, PTTG1IP, RAB1B, RAB32, RAB5IF, RAC1, RHOA, RND3, RPL24, RPL28, RPL37, RPL39, RPL7, RPS15, RPS15A, RPS26P25, RPS27L, RPS28P4, RRM2, RTL8C, RTN4, S100A10, S100A6, SARAF, SEC13,
SEPHS2, SERPINA1, SERPIND1, SFN, SGK1, SLBP, SLC38A2, SLC39A14, SNRNP25, SNRPB, SNRPG, SPINK1, SPP1, SRI, SRM, SRP14, SRSF2, SRSF3, STAT1, STRAP, SUMO2, TAGLN2, TALDO1, TAX1BP3, TIMM8B,
TJP2, TM4SF1, TM4SF4, TMA7, TMED9, TMEM109, TMSB10, TMSB4X, TMX2, TP53I3, TPI1, TPX2, TRMT5, TSPAN6, TST, TUBA1A, TUBA1B, TUBA1C, TUBB, TUBB3, TUBB4B, TUBB6, TXNDC9, TXNL1, TYMS,
U2AF1, UBA1, UBA52, UBB, UBC, UBE2C, UBE2L3, UBE2S, UFD1, UGCG, UQCRC1, USP11, VCP, VGLL3, VIM, VNN2, VTN, YIF1A, YWHAB, YWHAQ, ZFAND5, ZNF444, ZWINT
